# Prestwick-691-4172

Organism: Homo sapiens
Source: Harmonizome dataset CMAP Signatures of Differentially Expressed Genes for Small Molecules
Set type: small molecule perturbation
Association: gene-small molecule associations by differential expression of gene following small molecule perturbation
Measurement: gene expression by microarray

Increased expression (100):
- AAGAB (alpha and gamma adaptin binding protein)
- ABCC3 (ATP binding cassette subfamily C member 3)
- ACP3 (acid phosphatase 3)
- ADAM12 (ADAM metallopeptidase domain 12)
- ADAM29 (ADAM metallopeptidase domain 29)
- AKAP1 (A-kinase anchoring protein 1)
- ALDH1L1 (aldehyde dehydrogenase 1 family member L1)
- ANG (angiogenin)
- AQP1 (aquaporin 1 (Colton blood group))
- AQP3 (aquaporin 3 (Gill blood group))
- ARHGEF2 (Rho/Rac guanine nucleotide exchange factor 2)
- AVPR1B (arginine vasopressin receptor 1B)
- BRF1 (BRF1 general transcription factor IIIB subunit)
- C11orf16 (chromosome 11 open reading frame 16)
- C3orf18 (chromosome 3 open reading frame 18)
- C4BPA (complement component 4 binding protein alpha)
- CACNB1 (calcium voltage-gated channel auxiliary subunit beta 1)
- CALCR (calcitonin receptor)
- CALD1 (caldesmon 1)
- CASP4 (caspase 4)
- CCL5 (C-C motif chemokine ligand 5)
- CD209 (CD209 molecule)
- CD300C (CD300c molecule)
- CD52 (CD52 molecule)
- CDKN2A (cyclin dependent kinase inhibitor 2A)
- CEACAM1 (CEA cell adhesion molecule 1)
- CHI3L1 (chitinase 3 like 1)
- CHST2 (carbohydrate sulfotransferase 2)
- CNOT2 (CCR4-NOT transcription complex subunit 2)
- COL14A1 (collagen type XIV alpha 1 chain)
- COL7A1 (collagen type VII alpha 1 chain)
- COL8A1 (collagen type VIII alpha 1 chain)
- CORO2B (coronin 2B)
- CXCL8 (C-X-C motif chemokine ligand 8)
- EDN1 (endothelin 1)
- ELP6 (elongator acetyltransferase complex subunit 6)
- ERC2-IT1 (ERC2 intronic transcript 1)
- ERG28 (ergosterol biosynthesis 28 homolog)
- FLJ11292
- FRMPD1 (FERM and PDZ domain containing 1)
- FYB1 (FYN binding protein 1)
- GABBR2 (gamma-aminobutyric acid type B receptor subunit 2)
- GBP1 (guanylate binding protein 1)
- GCNT2 (glucosaminyl (N-acetyl) transferase 2 (I blood group))
- GRIA3 (glutamate ionotropic receptor AMPA type subunit 3)
- GRIN2A (glutamate ionotropic receptor NMDA type subunit 2A)
- GRK5 (G protein-coupled receptor kinase 5)
- GUCY1A2 (guanylate cyclase 1 soluble subunit alpha 2)
- GYPB (glycophorin B (MNS blood group))
- HAS2 (hyaluronan synthase 2)
- HERC2P3 (HERC2 pseudogene 3)
- HPGD (15-hydroxyprostaglandin dehydrogenase)
- HS3ST1 (heparan sulfate-glucosamine 3-sulfotransferase 1)
- IFIT1 (interferon induced protein with tetratricopeptide repeats 1)
- IGHA1 (immunoglobulin heavy constant alpha 1)
- ITGB7 (integrin subunit beta 7)
- KCNC1 (potassium voltage-gated channel subfamily C member 1)
- KCND3 (potassium voltage-gated channel subfamily D member 3)
- KLF1 (KLF transcription factor 1)
- LAMB4 (laminin subunit beta 4)
- LILRB2 (leukocyte immunoglobulin like receptor B2)
- LLPH (LLP homolog, long-term synaptic facilitation factor)
- MAOA (monoamine oxidase A)
- MICAL2 (microtubule associated monooxygenase, calponin and LIM domain containing 2)
- MTCL2 (microtubule crosslinking factor 2)
- N4BP1 (NEDD4 binding protein 1)
- NAG18
- NPHS2 (NPHS2 stomatin family member, podocin)
- NRF1 (nuclear respiratory factor 1)
- NTRK2 (neurotrophic receptor tyrosine kinase 2)
- OAS1 (2'-5'-oligoadenylate synthetase 1)
- PDAP1 (PDGFA associated protein 1)
- PDE6B (phosphodiesterase 6B)
- PILRA (paired immunoglobin like type 2 receptor alpha)
- PLXNA2 (plexin A2)
- PRKACA (protein kinase cAMP-activated catalytic subunit alpha)
- PSG6 (pregnancy specific beta-1-glycoprotein 6)
- RUSC2 (RUN and SH3 domain containing 2)
- S100A7 (S100 calcium binding protein A7)
- S100A8 (S100 calcium binding protein A8)
- S100A9 (S100 calcium binding protein A9)
- SCARF1 (scavenger receptor class F member 1)
- SDHD (succinate dehydrogenase complex subunit D)
- SGCD (sarcoglycan delta)
- SP100 (SP100 nuclear body protein)
- SPTLC3 (serine palmitoyltransferase long chain base subunit 3)
- SSX1 (SSX family member 1)
- STATH (statherin)
- STS (steroid sulfatase)
- TBX5 (T-box transcription factor 5)
- TEK (TEK receptor tyrosine kinase)
- TMEM212 (transmembrane protein 212)
- TRA (T cell receptor alpha locus)
- TRANK1 (tetratricopeptide repeat and ankyrin repeat containing 1)
- WIPF1 (WAS/WASL interacting protein family member 1)
- YWHAH-AS1 (YWHAH antisense RNA 1)
- ZNF384 (zinc finger protein 384)
- ZNF440 (zinc finger protein 440)
- ZNF711 (ZFX family zinc finger ZNF711)
- ZZEF1 (zinc finger ZZ-type and EF-hand domain containing 1)

Decreased expression (97):
- RGS2 (regulator of G protein signaling 2)
- RPL10L (ribosomal protein L10 like)
- PLA2G1B (phospholipase A2 group IB)
- TAF7L (TATA-box binding protein associated factor 7 like)
- NUPR1 (nuclear protein 1, transcriptional regulator)
- CALML5 (calmodulin like 5)
- VN1R1 (vomeronasal 1 receptor 1)
- TMEM8B (transmembrane protein 8B)
- FBXO22 (F-box protein 22)
- PITPNM1 (phosphatidylinositol transfer protein membrane associated 1)
- SNCAIP (synuclein alpha interacting protein)
- GMEB1 (glucocorticoid modulatory element binding protein 1)
- SLC52A1 (solute carrier family 52 member 1)
- BARX2 (BARX homeobox 2)
- LENEP (lens epithelial protein)
- CTSO (cathepsin O)
- ONECUT2 (one cut homeobox 2)
- HAAO (3-hydroxyanthranilate 3,4-dioxygenase)
- KCNN1 (potassium calcium-activated channel subfamily N member 1)
- HCN4 (hyperpolarization activated cyclic nucleotide gated potassium channel 4)
- DLK2 (delta like non-canonical Notch ligand 2)
- IGSF6 (immunoglobulin superfamily member 6)
- BIRC7 (baculoviral IAP repeat containing 7)
- DGKE (diacylglycerol kinase epsilon)
- BRINP2 (BMP/retinoic acid inducible neural specific 2)
- RPH3A (rabphilin 3A)
- GSTP1 (glutathione S-transferase pi 1)
- EN1 (engrailed homeobox 1)
- NDOR1 (NADPH dependent diflavin oxidoreductase 1)
- IRF2BP1 (interferon regulatory factor 2 binding protein 1)
- VPREB3 (V-set pre-B cell surrogate light chain 3)
- HSPB6 (heat shock protein family B (small) member 6)
- TSC22D4 (TSC22 domain family member 4)
- RPS4Y1 (ribosomal protein S4 Y-linked 1)
- MMP2 (matrix metallopeptidase 2)
- CDK3 (cyclin dependent kinase 3)
- REC8 (REC8 meiotic cohesin complex component)
- NOD1 (nucleotide binding oligomerization domain containing 1)
- LRRC75B (leucine rich repeat containing 75B)
- VAX2 (ventral anterior homeobox 2)
- MRPL52 (mitochondrial ribosomal protein L52)
- KEL (Kell metallo-endopeptidase (Kell blood group))
- WDR33 (WD repeat domain 33)
- UCHL1 (ubiquitin C-terminal hydrolase L1)
- ZSWIM1 (zinc finger SWIM-type containing 1)
- WNT16 (Wnt family member 16)
- CHRNA2 (cholinergic receptor nicotinic alpha 2 subunit)
- DVL1 (dishevelled segment polarity protein 1)
- ACKR5 (atypical chemokine receptor 5)
- ADGRE1 (adhesion G protein-coupled receptor E1)
- FBXO2 (F-box protein 2)
- ASIC3 (acid sensing ion channel subunit 3)
- ERCC4 (ERCC excision repair 4, endonuclease catalytic subunit)
- FBXO31 (F-box protein 31)
- APOBEC2 (apolipoprotein B mRNA editing enzyme catalytic subunit 2)
- ZIM2 (zinc finger imprinted 2)
- GLDC (glycine decarboxylase)
- POM121L2 (POM121 transmembrane nucleoporin like 2)
- TAS2R4 (taste 2 receptor member 4)
- RAB30 (RAB30, member RAS oncogene family)
- LIF (LIF interleukin 6 family cytokine)
- IFNA17 (interferon alpha 17)
- DNAJA4 (DnaJ heat shock protein family (Hsp40) member A4)
- INO80D (INO80 complex subunit D)
- RND1 (Rho family GTPase 1)
- ADAMTS13 (ADAM metallopeptidase with thrombospondin type 1 motif 13)
- VPS11 (VPS11 core subunit of CORVET and HOPS complexes)
- FAM76A (family with sequence similarity 76 member A)
- SLCO2A1 (solute carrier organic anion transporter family member 2A1)
- NPR3 (natriuretic peptide receptor 3)
- ENTPD3 (ectonucleoside triphosphate diphosphohydrolase 3)
- GABRB2 (gamma-aminobutyric acid type A receptor subunit beta2)
- CFD (complement factor D)
- COQ8B (coenzyme Q8B)
- STARD3 (StAR related lipid transfer domain containing 3)
- LONRF3 (LON peptidase N-terminal domain and ring finger 3)
- CD8A (CD8 subunit alpha)
- TYRP1 (tyrosinase related protein 1)
- TRIM25 (tripartite motif containing 25)
- PLAC4 (placenta associated 4)
- CFAP70 (cilia and flagella associated protein 70)
- ZNF16 (zinc finger protein 16)
- G6PC2 (glucose-6-phosphatase catalytic subunit 2)
- LHX3 (LIM homeobox 3)
- GRM6 (glutamate metabotropic receptor 6)
- MAGEA5P (MAGE family member A5, pseudogene)
- AP1S1 (adaptor related protein complex 1 subunit sigma 1)
- MAPK10 (mitogen-activated protein kinase 10)
- RAB40C (RAB40C, member RAS oncogene family)
- LRRC17 (leucine rich repeat containing 17)
- PLXNB3 (plexin B3)
- POLR2F (RNA polymerase II, I and III subunit F)
- TCTN2 (tectonic family member 2)
- PLA2G2A (phospholipase A2 group IIA)
- STIM1 (stromal interaction molecule 1)
- PRKCE (protein kinase C epsilon)
- OR1D2 (olfactory receptor family 1 subfamily D member 2)
